Experiment: GATA4 ABLATION MOUSE GSE30314 CREEDSID GENE 838 DOWN
Species: Mus musculus (genes given as human orthologs)
Database: ChEA3 benchmark signatures
Content: genes that go down after a single transcription factor is knocked out, knocked down or overexpressed (GEO study)

Genes (229):
ATF3, SLC2A1, CD300LB, CP, GNB3, OGDHL, ARL8A, SELL, TREX2, CASP4, CCL11, CDH3, CNKSR1, SLC25A30, EPS8L1, CNN1, GRK3, ZBTB16, IL1B, ABRA, HS6ST2, CYTIP, SPTLC2, CALR3, PTPRF,
RBP1, CEMIP, STAR, EYA4, CDSN, ADA, COPS8, PTX3, EREG, SHISA3, B3GALT2, MT2A, PLA2G7, LGR6, RAI14, IL33, PCDH9, PSCA, OTUB2, C3, PDK3, ANKRD2, SFRP2, LAMC2, FKBP10,
PLK2, PXYLP1, PRKCQ, CCL19, SELP, MEOX1, MMP9, MYL1, RNPEP, IGSF6, PHLDA3, PPP2R2C, FCGR2B, CHL1, ALK, CYP7B1, CIDEB, NT5E, ABI3BP, SNORA16A, SPP1, CXCR2, MYH7, POU4F3, TNFSF18,
CERS6, CTSS, C4A, USP40, OSMR, SDC4, PRG4, MYO1C, CCDC174, CTHRC1, FBLN5, PLAC8, DYSF, ESD, FSTL4, PRUNE2, ARMC6, ABCA6, NUBP2, PTGDS, TIMP1, RFXANK, EMB, ARG1, KIF26B,
SNAPC1, SLC17A7, TSPYL5, CELA3A, SEMA3B, LRG1, CFP, PILRA, FGFR2, ZBP1, COQ9, MMP3, MID1, BEX1, CTSH, FRRS1, SERINC2, CSF2RBP1, PRKAB2, TRNP1, PAIP1, CCR2, GABRA3, ST6GALNAC1, TREM1,
CXCL14, ALDH1A2, RASL11B, PAK3, CEP128, MIR143, CCL2, LILRB1, LOXL3, JCHAIN, SNORA3A, TGFBI, NXPE2, CACNA1S, FMOD, NUDT11, LGALS3, THBS1, MTUS2, KCNJ15, ENTPD4, THYN1, EPPK1, SNORD103C, SYNDIG1,
NXPE4, DAPP1, DDHD1, CNN2, SAA3P, NPR3, OCEL1, VDR, MYOT, KRT80, SERPINE1, ANKRD45, CXCL5, CRCT1, OTUD6B, ADAM9, ZDHHC2, SERPINB2, CCN1, PRKN, IGKC, CLEC5A, UCK2, TPD52, SLC16A3,
SORBS3, EPSTI1, CLEC4E, SHISA4, CSF2RB, MCM6, TMEM260, ITGA11, CCN5, MUC15, SNAP91, PTK2B, LFNG, DIO2, GPX3, TGFB2, VEGFD, MLH1, PDPN, ADAMTSL3, ACTA1, LCN2, CD24, MYL9, TRIP13,
TUBG2, CYSLTR1, TPRKB, MPV17L2, GCNT4, CFB, FGF7, NEB, HP, THSD7A, SLC22A4, LOX, SNORA41, CSRP1, TSSK3, GSTO1, TIAM1, EDN1, MMRN1, ITGAM, SLC38A4, FZD6, FGF6, UNC5A, GNL3,
CPXM2, ADAMTS16, LRP8, CX3CL1
